BRD-K31422806
Homo sapiens, Harmonizome dataset LINCS L1000 CMAP Chemical Perturbation Consensus Signatures

Set type: small molecule perturbation
Association: gene-small molecule associations by differential expression of gene following small molecule perturbation
Measurement: gene expression by L1000 assay

Increased expression (9):
- NKX2-1 (NK2 homeobox 1)
- NLRP1 (NLR family pyrin domain containing 1)
- IFI30 (IFI30 lysosomal thiol reductase)
- POF1B (POF1B actin binding protein)
- MAGEA12 (MAGE family member A12)
- C4BPB (complement component 4 binding protein beta)
- PER3 (period circadian regulator 3)
- LMO7 (LIM domain 7)
- ERG (ETS transcription factor ERG)

Decreased expression (19):
- RPS6 (ribosomal protein S6)
- ZNF426 (zinc finger protein 426)
- MSRA (methionine sulfoxide reductase A)
- ZNF134 (zinc finger protein 134)
- ZNF586 (zinc finger protein 586)
- ZNF264 (zinc finger protein 264)
- KIF1A (kinesin family member 1A)
- TRH (thyrotropin releasing hormone)
- LITAF (lipopolysaccharide induced TNF factor)
- CRYAB (crystallin alpha B)
- ZNF136 (zinc finger protein 136)
- ZNF667 (zinc finger protein 667)
- RNF167 (ring finger protein 167)
- SLC22A2 (solute carrier family 22 member 2)
- TGFBR3 (transforming growth factor beta receptor 3)
- ZNF551 (zinc finger protein 551)
- MYBPH (myosin binding protein H)
- PRL (prolactin)
- TGFBR2 (transforming growth factor beta receptor 2)
